# 9-ING-41_PANC-1

Organism: Homo sapiens
Source: Harmonizome dataset Tahoe Therapeutics Tahoe 100M Perturbation Atlas
Set type: drug perturbation
Association: gene-drug perturbation associations by differential expression of gene following drug perturbation
Measurement: gene expression by RNA-seq

9-ING-41 perturbation in PANC-1 cell line (Tahoe Therapeutics)

Increased expression (100):
RPS16, GAPDH, RPS12, EIF1, SFTPA2, TXNRD1, JMJD1C, EEF2, RPS3, RPS8, ANXA2, DSCAM, VCL, MT2A, RPS2, ARL6IP1, SAMD4B, NPM1, ACTG1, PABPC1, OGA, SQSTM1, B2M, ARIH1, TPT1,
RPL12, TBC1D8, ITGAV, RPL26, NFE2L2, RPLP2, RPS17, MKI67, RPL37A, RPL4, ATF6, SMYD3, ARRDC3, LOC102724023, SIK3, RPL11, RPL7, JAK1, ENO1, VMP1, RPS5, RPL23, EIF4G3, TOP2A, RPLP0,
PLOD2, RPS25, RPS6, BIRC2, ABCC1, RPL37, SLC7A11, ARHGAP29, NAP1L1, MLF1, MED13L, NFAT5, CSNK1A1, ARHGEF12, RHOBTB3, ACTN4, SERINC1, RPL35A, IPO7, RABGEF1, RPL34, DPY19L1, STAT3, MED13, RPL31,
RACK1, CDK13, ZSWIM6, EIF2S2, RAB10, HERC4, RPL36A, ARB2A, NFE2L1, MRTFA, RPLP1, BPTF, NUP98, SET, RPL17-C18orf32, EIF4A2, NAMPT, ERBIN, RPL28, ZBTB20, NCKAP1, VPS13B, HADHA, PUM2, TARS1

Decreased expression (100):
AKAP12, SERPINE1, HSP90B1, KCNMA1, VIM, HSPA5, UACA, PTMA, THSD4, TRIO, HSPG2, EGFR, SLC35F3, P4HB, TANC2, EEPD1, TMSB10, MAP1B, PKM, RNF220, HIVEP3, EGR1, LDHA, MACF1, PHLDA1,
AHNAK, ERO1A, CTSD, FBL, MCL1, AKT2, SEPTIN9, NPAS2, ASAP2, DST, EIF4G2, NAV2, CANX, PDIA3, NHSL1, HMGA2, FOSL1, MYOF, MYO10, CD109, ATG7, HMGA1, HYOU1, FMNL2, PFN1,
PDE10A, L1CAM, CALR, PTK2, TNS3, CMIP, COL18A1, AFAP1, ITGA3, SDK1, HSP90AB1, AGAP1, CD44, HIPK2, CTBP2, PTPN14, FNDC3B, KCNQ5, KRT18, UAP1, HNRNPA2B1, CDCP1, VEGFA, LOC112694756, PPARG,
SCD, SLCO4A1, TMEM123, UBASH3B, EIF4G1, KRT19, ITPR2, NCOR2, MSN, MEF2A, ZMYND8, EHBP1, ERGIC1, DIAPH2, MYH9, HPCAL1, PRG2, ATM, ATP2A2, GNB1, POTEF, MTHFD1L, TPM1, HM13, GRK5
